Organism: Homo sapiens
Source: Enrichr library HDSigDB Human 2021
Set type: gene signatures collected for Huntington's disease research
Resource: https://www.hdinhd.org/

Genes (805):
A4GALT, ABCA1, ABCB1, ABCC4, ABI3BP, ACKR3, ACKR4, ACOX2, ACSM3, ADAM12, ADAM28, ADAMTS12, ADAMTSL3, ADGRG2, ADGRG3, ADGRG6, ADH1A, ADH1B, ADH1C, ADI1, ADORA2B, AGR2, AHCYL2, AHNAK, AIPL1,
AJUBA, AKNAD1, ALDH1A2, ALDOB, ALOX5AP, ALPK2, ALX1, ALX4, ANG, ANGPT1, ANGPT2, ANKRD22, ANKRD37, ANO6, AOAH, APCDD1, APOBEC3B, APOBEC3D, APOBEC3F, APOBEC3G, APOBEC3H, APOD, APOL1, APOL2, APOLD1,
AQP4, AQP9, AREG, ARG1, ARHGAP10, ARHGAP15, ARHGAP29, ARHGAP5, ARHGDIB, ARHGEF38, ARHGEF5, ARID5A, ARPC1B, ATOH8, ATP10D, ATP11C, ATP6V0E1, AZGP1, B4GALT1, BAG3, BAIAP2L1, BCL2A1, BCL6, BCOR, BEND2,
BICC1, BIRC3, BLNK, BPI, BST1, BTG2, BTK, BTN2A1, BTN2A2, BTN2A3P, C1QA, C1QB, C1R, C1S, C2, C3AR1, C5AR1, C5AR2, CALD1, CALHM5, CALHM6, CAPN6, CARD6, CARTPT, CASP1,
CASP4, CASP5, CASP6, CASP7, CASP8, CAV1, CAV2, CCDC102A, CCL20, CCL26, CCN2, CCN3, CCNA2, CCR1, CCR9, CD14, CD160, CD163, CD180, CD2, CD209, CD28, CD300LB, CD34, CD37,
CD3E, CD4, CD48, CD53, CD69, CD79B, CD84, CD86, CD96, CDA, CDC14A, CDC20B, CDC6, CDK2, CDKN2C, CEACAM3, CEACAM4, CES1, CES1P1, CFB, CFC1, CFC1B, CFD, CFI, CGAS,
CH25H, CHEK2, CHST4, CHSY1, CKS2, CLDN7, CLEC3B, CLEC4E, CLEC7A, CLIC1, CLIC3, CLIC6, CNN2, COL1A1, COL3A1, COL6A2, COL6A3, COL8A2, COPZ2, COX6B2, COXFA4L2, CPED1, CPQ, CPVL, CPXM1,
CR1, CR1L, CRYGN, CSF1R, CSF2RA, CSF3, CTAGE1, CTAGE15, CTAGE4, CTAGE6, CTAGE8, CTAGE9, CTSC, CTSS, CXCL1, CXCL13, CXCL2, CXCL3, CXCL5, CXCL6, CYBA, CYBB, CYBRD1, CYP39A1, CYTIP,
CYTL1, DAB2, DAPP1, DCDC2C, DDIT4L, DDR2, DEFB1, DHRS3, DHRS9, DNA2, DOCK2, DOCK8, DOK2, DPEP1, DRAM1, DSC2, DUSP1, EBI3, ECEL1, ECM2, ECRG4, EDN1, EDN2, EFNA4, EGFL6,
EGFR, ELF1, ELOVL7, EMCN, EMILIN2, EMP1, EMP3, EMX2, ENPP1, ENPP6, EPHA2, EPS8, ESM1, EVC2, EVI2B, EVX1, EVX2, EYA1, EYA2, EZR, F11, F5, FABP7, FAM167B, FAM180A,
FAM3B, FAM89A, FBLN5, FBXO5, FCER1A, FCER1G, FCER2, FCGR2A, FCGRT, FCN1, FCN2, FEZF1, FFAR2, FGD6, FGF2, FGL1, FKBP5, FLI1, FLT1, FMO1, FMO2, FMO3, FNDC11, FNDC3B, FOLR2,
FOLR3, FOXA1, FOXC2, FOXD4, FOXD4L1, FOXD4L3, FOXD4L4, FOXD4L5, FOXD4L6, FOXF1, FOXI2, FOXO1, FSTL1, FXYD3, FXYD5, FYB1, FZD1, FZD2, FZD9, G0S2, GABRE, GABRG1, GABRR2, GADD45B, GAL,
GALM, GAREM2, GATA2, GATA3, GBP1, GBP2, GBP3, GCGR, GDF15, GIMAP4, GIMAP5, GIMAP6, GJA1, GJA4, GJB6, GLIS3, GMFG, GMPR, GNA13, GNG11, GNG12, GPC3, GPC4, GPHA2, GPR160,
GPR171, GPR34, GPR4, GPR65, GPR82, GPR83, GPRC5A, GPSM3, GRAMD1C, GRAMD2B, GRB14, GRTP1, GSDMD, GSX1, GZMK, GZMM, H1-2, H2AC4, H2AC8, H2BC11, H2BC13, HCAR2, HCAR3, HCLS1, HEBP2,
HES1, HES7, HFE, HGF, HHEX, HIF3A, HILPDA, HK2, HK3, HLA-DMB, HLA-DQA1, HLA-DQA2, HLA-DQB1, HLA-DQB2, HLA-DRA, HLA-DRB1, HLA-DRB3, HLA-DRB4, HLA-DRB5, HLX, HOXA3, HOXB2, HOXB3, HOXB6, HOXC4,
HP, HPGD, HPGDS, HPR, HRH4, HSD11B2, HSD17B2, HSPA1A, HSPB1, HTRA3, HYAL2, ICAM2, ID1, IFITM1, IFITM2, IFITM3, IFRD1, IGF2-AS, IGFBP3, IGFBP5, IGFBP6, IGSF6, IKBIP, IKZF1, IKZF2,
IL13RA1, IL18R1, IL18RAP, IL1R1, IL1RN, IL2RA, IL6, IL7R, INMT, INPP5D, INSC, INSRR, IQGAP2, IRF1, IRF8, ITGA1, ITGA5, ITGAM, ITGB2, ITGB8, ITGBL1, ITIH2, ITPRIP, JAG1, JAM2,
JAML, KCNJ13, KCNN3, KCTD12, KDF1, KERA, KIAA1210, KLF15, KLF2, KLHL6, KRT18, KRT8, KYNU, LAIR1, LAIR2, LAMB2, LAPTM5, LATS2, LCK, LCN6, LCP1, LEF1, LEFTY2, LHCGR, LHX2,
LIFR, LILRA1, LILRA2, LILRA3, LILRA4, LILRA6, LILRB1, LILRB2, LILRB5, LIMS1, LIPC, LMX1B, LPAR6, LRG1, LRMDA, LRRC25, LRRC3, LRRC32, LSMEM1, LTBP2, LY75, LY75-CD302, LY86, LY96, MAMDC2,
MAN1A1, MAP3K8, MAP7D3, MCOLN3, MDFI, MECOM, MERTK, MEX3A, MFAP2, MFAP4, MFAP5, MGAM, MGARP, MGP, MIA, MIA2, MICA, MICB, MIR1247, MIR214, MIR29A, MKLN1, MLKL, MMP14, MMP19,
MMP25, MMP8, MNDA, MRC2, MRGPRF, MS4A14, MS4A6A, MS4A6E, MS4A7, MSLN, MSR1, MSTN, MSX2, MT1X, MT2A, MYBPC1, MYH7, MYO1F, MYOF, MZB1, N4BP2, NAALADL1, NAGS, NAMPT, NBEAL1,
NCCRP1, NCF2, NCF4, NEURL3, NFATC4, NFE2, NFKBIZ, NKX6-1, NOD2, NOS3, NOSTRIN, NOTCH2, NPC1L1, NPNT, NPW, NR2F2, NUPR1, NWD1, OLAH, OLFM4, OLFML3, OSR2, OTOG, OTOS, OTULINL,
OXTR, P2RY14, PALMD, PAPSS2, PARD3, PARVG, PAWR, PAX1, PAX9, PCK1, PCOLCE2, PDGFRL, PDK4, PDLIM1, PF4, PF4V1, PGA3, PGA4, PGA5, PGF, PGM2, PGR, PHACTR2, PHYHD1, PI15,
PIK3AP1, PIK3R5, PLA1A, PLA2G2A, PLA2R1, PLAC8, PLAUR, PLEK, PLP2, PLSCR4, PMEL, PNP, PODN, POF1B, POGLUT2, PON2, POU4F1, PPBP, PPP1R1C, PRKX, PRKY, PROK2, PROS1, PROSER2, PRRX1,
PRRX2, PRSS23, PRSS35, PRX, PSTPIP2, PTAR1, PTGDS, PTGER4, PTPN13, PTPN22, PTPRC, PTTG1, PTTG2, PTTG3P, PXDC1, PYCARD, PYGL, PYHIN1, RAB11FIP1, RAB13, RAB20, RAB27A, RAB32, RARRES2, RASGRP4,
RBM47, RBPMS2, RCN1, REP15, RETN, RFLNA, RFLNB, RGCC, RGS10, RGS18, RGS2, RHOD, RIPK4, RNASE2, RNASE3, RNASE4, RNASET2, RNF144B, RNF217, RPL22L1, RPL9, RRAD, RUNX1, S100A11, S100A6,
S1PR3, S1PR4, SAMD11, SAMSN1, SASH1, SCEL, SCIN, SDC2, SEMA3C, SEMA3D, SEMA3F, SERPINA1, SERPINA5, SERPING1, SERPINH1, SET, SETSIP, SH3TC1, SHOX2, SIGLEC1, SIGLEC14, SIGLEC24P, SIGLEC5, SIGLECL1, SIK1,
SIRPB1, SIRPG, SIX4, SLA, SLAMF1, SLAMF6, SLAMF7, SLC15A2, SLC16A1, SLC16A4, SLC16A9, SLC18B1, SLC22A3, SLC25A21, SLC25A48, SLC2A12, SLC2A5, SLC39A12, SLC43A3, SLC4A11, SLC52A3, SLC5A5, SLC6A12, SLC6A3, SLC7A11,
SLC7A7, SLC9A4, SLCO4A1, SLFN12, SLFN12L, SMAD6, SMTN, SNAI2, SNX20, SNX7, SOCS3, SOX2, SPARC, SPESP1, SPINK2, SPR, SQOR, SRARP, ST6GALNAC3, STARD8, STEAP4, STK17B, STOM, STX11, SVIL,
SYK, TAL1, TBX18, TBX3, TBX5, TBXAS1, TDRD9, TEAD2, TEC, TENT5A, TEX15, TFAP2C, TFF3, TFPI, TFPI2, TGFB1, TGFB2, TGFBR2, TGIF1, THAP2, THBD, TIMP1, TIMP3, TINAGL1, TLR1,
TLR2, TLR4, TLR6, TLR7, TM4SF1, TMEM45B, TMEM92, TMT1A, TMT1B, TNF, TNFAIP8, TNFRSF10A, TNFRSF10B, TNFRSF10C, TNFRSF10D, TNFRSF1B, TNNC1, TOB1, TPD52L1, TRAF3IP3, TRAM1, TRIM38, TRPS1, TSLP, TUBAL3,
TUBB6, TYROBP, UBL4B, UCN2, UNG, VAMP5, VAMP8, VASP, VCAM1, VCAN, VIM, VPREB3, VSIG4, WDR64, WEE1, WFIKKN2, WNK4, WNT16, WWTR1, YAP1, YBX3, YES1, ZBED6, ZC3H12A, ZFP36,
ZFP36L1, ZFP36L2, ZG16B, ZIC2, ZIC5

Gene set: Genes Up-Regulated In HD Markers In Human Prefrontal Cortex GSE64810
Study: GSE64810
